Organism: Mus musculus (genes given as human orthologs)
Source: Harmonizome dataset GEO Signatures of Differentially Expressed Genes for Gene Perturbations
Set type: gene perturbation
Association: gene-gene associations by differential expression of gene A following perturbation of gene B
Measurement: gene expression by microarray

Increased expression (313):
ABCA13 ABHD2 ACRV1 ACSBG2 ACTG2 ACTL7A ACTL9 ACTRT2 ACVR1C ADAM21 ADAM7 ADAMTS3 AIF1 AKAP3 AKAP4 ALLC ANGPTL1 ANKRD35 ANKRD45 ANKRD61 APOBEC4 ARMC12 ARR3 ARRDC5 ASB17
ATP6V1E2 BABAM2 BANF2 BATF2 BCL2L14 BPIFA3 BSND C2 CABS1 CABYR CALB1 CAPZA3 CARTPT CATSPER1 CATSPER3 CBY2 CCDC159 CCDC63 CCDC7 CCDC81 CCDC85A CCER1 CCRL2 CCT8L2 CD96
CDC123 CDH4 CDRT4 CEP295NL CFHR1 CHGA CIB4 CIMAP1A CIMIP2A CIMIP4 CLDN6 CLDND2 CLEC4C CLIC6 CNPY1 COL22A1 CPB1 CPOX CREB3L4 CSNK1D CTNNA3 CUZD1 DCLK1 DDI1 DEUP1
DGKK DLX1 DNAJB8 DNAJC5B DPYSL3 DQX1 DUSP13B DYDC2 EFCAB6 EFCAB9 EIF2B5 EIF3H ELK3 ENO2 ENPP3 FAM217A FAM221B FAM227A FAM229A FAM3B FANCD2OS FHDC1 FHL3 FHL5 FPR1
FSCN3 FTMT FUT9 FZD9 GABRG1 GALNTL5 GAPDHS GARIN1B GARIN3 GARIN4 GARIN5A GET4 GFAP GIMAP1-GIMAP5 GJA1 GJB4 GLYAT GPSM3 GPX5 GPX6 GRIN3A GSG1 HAS3 HDAC11 HK1
HMGB4 HOOK1 HOXA2 HSPA1L ICA1 IFI16 IL1RAPL2 IL1RN IL33R INA IQCF1 IQCF5 IQSEC2 IRGC IZUMO1 IZUMO3 KCNE3 KCTD16 KIF17 KIF2B KLF3 KLHL1 KRT26 LCN8 LHX9
LIPE LIPN LKAAEAR1 LOC285423 LOC728392 LRFN1 LRIT1 LRRC18 LRRC69 LRRIQ4 LYPD8 LYRM7 LYZL1 LYZL4 MAP2 MBD3L1 MCTP2 MICAL2 MIPOL1 MMEL1 MORN3 MUC5AC NCR1 NIPAL4 NOL3
NOXRED1 NPC2 NT5C1B ODF1 OR13J1 OR6A2 PABPC4L PAQR9 PCDHB11 PDILT PDZK1 PDZK1IP1 PFKFB1 PFN3 PGK2 PIWIL4 PLA2G12B PMFBP1 PNLIP PPM1J PRDM14 PRKCQ PRM3 PROCA1 PROZ
PRR12 PRR22 PRSS46P PRSS54 PRSS55 PTHLH PTRH2 PWWP2B PYGO2 RNASE1 RNF133 RNF151 ROPN1 SAXO1 SAXO4 SCP2D1 SELENOV SFRP1 SIRPB1 SIT1 SLC14A1 SLC16A4 SLC22A14 SLC35G6 SLC4A11
SLC51A SLFNL1 SMIM23 SOD2 SPACA4 SPACA7 SPAM1 SPATA19 SPATA21 SPATA25 SPATA3 SPATC1 SPATC1L SPCS2 SPEM1 SPINK8 SPMAP2 SPMIP10 SPMIP8 SPMIP9 SPZ1 SREBF2 STAT4 STX3 SUN5
SUSD5 SYNC SYT6 TAC3 TAFA2 TBC1D21 TEX13A TEX14 TEX22 TEX35 TEX36 TEX38 TGM5 THSD4 TMBIM4 TMC5 TMEM225 TMEM231 TMEM247 TMEM270 TMEM53 TMPRSS15 TMPRSS4 TNFRSF4 TP53TG5
TPRG1 TRAF6 TRIM42 TRIML1 TRPC5 TSGA13 TSKS TSPAN2 TSSK1B TSSK2 TSSK6 TTC39A TUT7 TXNDC2 TXNDC8 TYRP1 UBL4B UBQLN3 UBQLNL UPK3BL1 USP5 VIL1 VIPR1 VSIG2 VWA3A
WBP2NL WDR18 WDR64 YWHAE ZAN ZBTB49 ZDHHC17 ZDHHC19 ZIK1 ZMYND15 ZNF474 ZNRF4 ZYG11A

Decreased expression (111):
ESRRG, KLHL28, GIMAP6, THEMIS2, DEPDC5, RET, SHISA6, CCDC125, PREX2, TNFSF8, AMDHD1, UBE2R2, CHRNB1, GPR26, NIPAL1, DPT, PPP1R17, DRAM1, RFLNB, IER5, DMGDH, PDE6A, FGD3, TLL1, CD19,
BFSP2, TXNDC12, CMKLR2, WNT16, TNFRSF25, TNFSF10, LOC646862, REM1, SFMBT1, CDX1, GLRA3, FOXA2, LAX1, EFNA1, SMAD9, RRP12, OR52A1, ULBP1, SLC8A3, SEMA3D, RAD17, PLCXD2, UBE2S, CHST2, LRP3,
LEPR, TFPI2, SLC6A3, SCN3B, KRT6B, OAS2, ARNT2, SSTR2, KLK11, TBC1D30, SMCO3, DHRS7, LONRF2, ECSCR, DOCK5, SLC29A4, AURKAIP1, ATP6V1C2, CROT, RUMY1, MYCT1, MAB21L3, LRRC38, ANGPTL7, ST7,
MYOT, PTAFR, OLAH, NPNT, PTBP1, ZNF689, SLC19A3, RNF183, ABCA4, KCNA5, DKK2, GPR158, ZNF546, SERPINB7, IL7, PDAP1, MMRN1, VSTM2B, NTRK2, KCNS1, PCDHB7, OBI1, RRM2, PARP6, SOCS2,
EGFL6, PCDH18, RGS7BP, MAD1L1, MACC1, SFRP2, MIOX, TBX15, FAM216B, MAP3K5, LZTS2

Gene set: CLPP_KO_GSE40207_388_mouse_testis
Study: GSE40207
Link: http://www.ncbi.nlm.nih.gov/geo/query/acc.cgi?acc=GSE40207
